Perturbed factor: CEBPB (DataSet_03_049)
Organism: Homo sapiens
Source: KnockTF
Method: differential expression after knockdown or knockout of a transcription factor or cofactor; direction is not given

Most changed genes, in the source's order (500):
CCL8, TNFSF4, ACTC1, GATM, MC4R, EREG, CA10, LRRC17, CD1D, CNN1, ASPN, HOPX, GGT5, ADH1B, RORB, PPARGC1A, CDC45, CHI3L1, MTTP, SERPINB2, ESM1, MEOX1, EGR2, SCG2, TNC,
MSH4, KRT84, CD83, GC, ARHGDIB, STXBP5L, NEDD9, SHMT1, CFHR4, NPY1R, MET, GADD45G, CSPG5, CLPS, CXCL1, LRRC31, PHOX2B, TEX12, NCF2, ACTG2, HSD11B1, SMAD9, COL15A1, SLC22A3, TMEM158,
NPPB, F11, KHDC1L, POU3F3, INSM1, CLIC2, KCNA3, OR2J2, CFHR5, ASGR1, ATXN8OS, MGP, CDH7, HOXD12, TUBB2B, CD14, KLF8, ZNF257, CPA1, BAGE, LGI1, CXCR4, EPHA4, MYBPC1, TNFSF18,
BSG, CPN2, SEMA3C, H4C13, CYP11A1, PTGER4, DEFA4, EYA1, KRT12, KRT36, BCL2A1, PPP1R9A, PMAIP1, SLC18A1, HEY2, CXCL12, ANKRD1, SH2D3C, CP, CD72, DPYS, CCDC81, SMR3B, CYP7B1, MAGEA4,
RAB25, LOC441601, TNFRSF12A, TPO, MMP13, CDH6, SLC10A3, ADH1C, VPREB1, RASL11B, F2RL1, ASIP, C1orf105, SV2C, NKX6-1, ZAP70, FOXJ1, PLN, CYTL1, PTGES, NECAB2, EBI3, FMOD, ROR2, FOXH1,
CXCL6, CYP11B1, TNFSF15, CRYBA4, CXCL13, RBP4, LGALS13, PREX2, RAB9BP1, GABRG2, PDGFB, ITIH1, FMO6P, SCEL, FOXB1, NLGN4X, CA5A, NTRK1, GPR183, ID4, OR7A5, MASP1, KRTAP5-9, PITX2, DSG3,
CCDC69, B3GALT2, CYP1B1, GDF10, PLPP3, CHRNA9, RIBC2, NFE2L3, KYNU, AQP8, HMGA2, G0S2, NAALAD2, LOC1720, MBNL3, TLR3, TP53I3, LAIR2, DLG2, LYZ, GPR88, CSF2, FOLH1, EGOT, HOXD13,
PLPPR4, STK32B, KLF4, NCAM1, ABCC2, NPBWR2, CPLX3, CD19, KCNK15, CMKLR2, EYA4, SEMA4D, NMNAT2, DAP, PCSK5, BMP2, C3, CSN1S1, NFIL3, MAP1LC3C, SPINT3, WIF1, KLK10, GRIK3, NOX4,
HAO1, KCNC2, ZNF674, POMC, TYRP1, HS6ST1, VGLL3, NPR3, P2RY14, TKTL1, SLC37A1, MC3R, MAGEA11, LRRTM2, DDO, PODXL, RELN, TNP1, G6PD, SLC14A1, KCNV1, ATP8B4, GABRD, TNNT3, ACTA2,
DOCK2, CFD, STMN2, FAM124B, ACTL8, WNT4, LMNB1, SPRR1B, TRPC6, KRT23, CEBPA, ADGRL3, KLHL29, GALR1, NR5A1, ADARB1, KLK6, GPR50, GAS8-AS1, IFNA2, CEBPB, FGF12, CHST2, KCNK3, ENOX1,
DPEP2, MAP3K5, ALDH3A1, ESRP1, GAPDHS, RSPH14, TAGLN, GRIP1, DDX25, IL26, HPR, IFNW1, SPIN2A, OLFML1, TRIM9, CDHR1, EFNA1, RAB17, PSG2, CCDC7, SHC3, SEMA6C, NDRG1, PDYN, CPA3,
CDH9, HLA-DRA, CD37, IHH, ETV3, GRIK2, NPTX1, ACSBG1, SST, ID1, CSF3, CHODL, ZNF334, CCIN, CRIP2, MLC1, SLC25A42, KRT15, MMP26, DHCR24, TNFSF11, RGS4, DEFB1, RAVER2, DGKQ,
SMPX, CCDC87, CARD10, PDE6H, SFTPD, GCNT4, ETS2, PRTN3, GRIP2, S100A12, OVOL1, ERC2, MGAM, STEAP4, PHKG1, OGN, CEMP1, PLEKHB1, CST1, MYBPH, PLEK2, TRHR, ST6GALNAC2, VLDLR, OSR2,
COL19A1, SNCB, HIGD1B, NEUROD1, EHF, ITPR3, CNIH3, MTMR10, LRP4, ONECUT2, HOXC11, SNTB1, PDLIM7, KLF15, MAOB, LY9, KCNK12, SFRP5, PTPRR, ART3, CCR3, PRDM11, SGCD, SERPINE1, SSTR1,
SLC22A6, DCC, TCF21, ZFPM2, PLA2G4A, RHOH, MMP8, TNFRSF10D, SRY, C8B, SLC8A2, LSAMP, POPDC2, TWIST1, ASS1, ZBBX, DMP1, NCF1, LINC01587, DDX51, STEAP1, EFHD1, VENTX, CD200, NT5M,
GAGE1, CYP4F8, GZMK, SOX21, MMP20, CCL21, KLF13, IL1B, CSGALNACT1, S100A7, DIO2, SLC47A1, CYP4F11, DNAI1, KRT13, IL2RG, CLCA2, GPR75, P2RY13, EMCN, CRTC3, MLN, PMEPA1, PLCB4, FNDC11,
UPK1B, GREM2, MMP11, SORCS3, FAM13C, ARHGAP22, RFX4, DGCR5, CDA, FCGR1BP, PRL, IL2RA, INO80D, PDE6C, CENPN, SLC7A10, TFCP2L1, MAP7, CFAP69, GJB5, CCL13, MOCOS, SERPINB4, DNMT3L, MYH15,
COL14A1, RASL10A, CLEC10A, FABP2, COL4A4, PTPRCAP, CHRM5, OLFM4, HPCAL4, GCNT1, ONECUT1, KCNJ13, MALL, CYP26A1, BTN1A1, FST, HSD11B2, OTOR, TIMP3, SYN3, AVPI1, SOCS3, LRRC2, RIMS1, PC,
H2AC17, IFNA14, LPAR1, GPM6B, MAOA, NES, POM121L9P, SYK, CYP1A1, PTGS2, CASS4, OXTR, CCDC134, P2RY2, NPAS1, PTCD2, PCDHGA10, B4GALNT1, CCR6, WDR62, NTN3, AURKC, RFPL1S, CORT, SERPINB10,
IL1RAPL2, EPYC, H2AC8, IL1A, WT1, CHN1, THSD4, PIK3R1, CREG1, CHGB, PLG, GIMAP6, SCARF1, RAB40A, CLDN17, ABL1, ATP9A, TNNT1, FGF3, SLC38A3, ALOX15, ANOS1, ABCC3, IL9, COL4A6
